# BRCA2

Organism: Homo sapiens
Source: Harmonizome dataset LINCS L1000 CMAP CRISPR Knockout Consensus Signatures
Set type: gene perturbation
Association: gene-gene associations by differential expression of gene A following perturbation of gene B
Measurement: gene expression by L1000 assay

breast cancer 2, early onset. Inherited mutations in BRCA1 and this gene, BRCA2, confer increased lifetime risk of developing breast or ovarian cancer. Both BRCA1 and BRCA2 are involved in maintenance of genome stability, specifically the homologous recombination pathway for double-strand DNA repair. The BRCA2 protein contains several copies of a 70 aa motif called the BRC motif, and these motifs mediate binding to the RAD51 recombinase which functions in DNA repair. BRCA2 is considered a tumor suppressor gene, as tumors with BRCA2 mutations generally exhibit loss of heterozygosity (LOH) of the wild-type allele. [provided by RefSeq, Dec 2008] (NCBI Entrez Gene Database, 675)

Increased expression (249):
FIS1, CXCL13, JCHAIN, TARP, IFI27, CXCL10, DEPP1, ASNS, CHIC2, HSPB1, HSPA1A, ATF3, XIC, IDO1, CST7, ISG20, ASS1, GPRC5A, LBH, IKBKE, LSM5, KRT15, GNG11, CXCL11, RAB38,
C1S, STK26, VEGFC, WARS1, RELB, MXRA7, SMPDL3A, ATP5MF, XPO7, LY96, FKBP11, LTF, CMAHP, CD59, BIRC3, CXCL9, TMEM131L, IL7R, CD69, GZMA, GZMK, BMP2K, TM4SF1, ISG15, IL32,
SAT1, MT1G, H2AC6, BEX3, ZNHIT1, H2BC12, NPY1R, GALNT7, CEACAM6, LYRM4, BCL2A1, DUSP5, RCAN1, RAPGEF2, CLIC2, TCIM, CYB5A, TGM2, OFD1, CCL19, RSAD2, SSX1, BASP1, TFPI, H2BC5,
DNAJA3, VCAM1, CCL20, TUBB2A, CASP7, PHLDA2, SLC5A6, DCLK1, ARL4A, C1QA, JARID2, CFB, IFIH1, MT1X, NUP58, AKAP9, STOM, LGALS13, LXN, GRN, CKS2, ORC5, MMP9, HSPH1, TIPARP,
SERPINI1, IRS2, MTCL1, WDR45, UQCR11, AKR1B10, FBXO11, GABARAPL1, PENK, ACP5, MIR22HG, NPY, GAL, DNAJB2, IFRD1, PDZK1IP1, CPA3, SLC26A3, PSMB9, TFF1, TSPAN13, TTC17, TRIP6, TMEM140, EFNB2,
ATG14, HERC6, COCH, OPN3, INPP4B, PLA1A, BUD31, DNAJC2, KYNU, COA3, SLC2A1, ATP8A1, TSC22D1, TENT5C, CNOT4, KRT17, GADD45A, C1QB, IFIT3, UBE2L6, GLRX, AZGP1, CAPG, CD55, GPNMB,
ARNT2, AGTR1, SELENBP1, PLEKHA5, ABHD6, RABAC1, GALNT1, CTH, NNMT, SLC15A2, PARP12, PFDN4, ABCC4, SOD2, CDKN1A, SLC3A2, IFIT1, AGA, MT1E, FGF13, RND3, CD3D, CHI3L1, CCL5, BTN3A3,
APOBEC3B, RAB13, PRF1, IFIT2, MBNL2, C1orf54, PON2, ALG13, RRAS, PI3, MT1F, ACKR1, ALG6, ELL2, CD8A, TNFAIP6, MGST3, RALB, BTN3A2, IFI44L, RIPOR2, TMEM106B, STC2, IFI35, FCMR,
KRT18, DDI2, BIK, GCC2, LCK, GSPT2, PLAAT4, BTN3A1, XCL1, MRPL40, GRWD1, KRT14, ATOX1, ALDH1A1, SULT1C2, TENT5A, RFTN1, GATAD1, EPB42, ADRB2, PKP1, APOBEC3G, TNFAIP8, H2AC8, CCNG2,
ITGAV, VAMP8, TAPBPL, CLU, DIPK1A, CHI3L2, CRABP1, GMPR, CHMP4A, CREM, STAT1, MAGED1, SYNGR3, MET, PTPN22, SOCS1, IFI30, KMO, RGS2, UCHL1, SPINK4, TAP1, ATP6V1D, MTIF2

Decreased expression (250):
HS2ST1, METRN, NR2F1, EIF5A, GAS1, DHRS2, IDH2, RAB25, LAMP5, GPC3, PTGIS, RPS4Y1, PROM1, HOXB6, PDLIM3, SPARC, HS3ST1, MEIS2, KCTD12, COL1A2, CASP2, SORL1, MUC16, ARID4A, HELLS,
MGP, TFDP1, COL3A1, HIP1, PEG3, ASRGL1, PTCH1, CXADR, SCD, CD14, SYNM, PAPSS1, CRIP2, UCP2, MYH10, ALDH1A3, FAM120A, STAT3, RNF130, FLNA, LMNB1, DHFR, POSTN, TLR4, ADO,
PLLP, VCAN, HSDL2, ST6GAL1, GLTP, SEPTIN10, GPSM2, ATAD2, CCND1, GPM6A, ETV5, SPON1, ACTG2, ANO1, RRS1, BGN, DMD, LMO2, MYBL2, PTGER2, C7, CUEDC1, FBP1, ZNF91, KLK11,
LIG1, CALD1, PAX6, FZD6, COLEC12, PELI1, DPYSL3, FOXC1, COL6A1, EXPH5, LYZ, DLK1, SERPINA5, TPPP3, CRK, EIF2S3, MYRF, MDFIC, SOWAHC, HAS2, PITX1, EIF4G1, MECOM, DHRS3, SCRIB,
KLK6, GUSBP3, SQLE, CRIP1, ADCY1, RCAN2, H2AZ2, PODXL, HOXC6, UBR5, RAB11FIP1, BCHE, WLS, TMT1A, FKBP5, LCP1, ACTA2, SLIT2, MUC4, HBB, KIFC1, PDGFRA, RNH1, AFP, THBS2,
BEX1, CCR1, KIF20A, SDC2, GLO1, MPDZ, STON1, PLN, TRIP13, ESR1, ADD3, HERPUD1, BRD2, HNRNPA0, DDX21, CTDSPL, NHERF1, CALCA, MYO5C, BMPR1A, RIPK4, COL6A2, AURKB, CDC45, NCOA3,
GASK1B, SLC39A4, KLK10, DACH1, PDZRN3, STK10, SPIN1, PAFAH1B1, SRSF1, PDPK1, TWIST1, ZNF423, SEC61A1, KIF15, MPZL2, CDCA4, CDH11, PRKD3, MACROH2A1, ENC1, PTK2, CPSF1, SHCBP1, PURA, TMEM204,
SCNN1A, TBC1D9B, EMP2, AGPAT5, HNRNPA3, FHL1, CRYBG3, KLK8, U2AF1, CEP55, NBPF10, UPK1B, SLC26A2, UBXN7, ACSL5, MYH11, CLDN3, SRPX, CCKBR, ADGRL2, EPB41L1, NCALD, GRHPR, PGAP1, IL17RB,
HACD3, NUDT21, PXMP2, LY6D, BMP4, PCYOX1, RHOBTB3, ENOPH1, GPX7, ASF1B, ATXN1, PAK2, ARRB2, GRHL2, NSMF, RAPSN, NOLC1, CLDN10, SPC25, ADORA2B, KCTD14, LOXL1, ATP2A2, TOB1, MSLN,
HOXB2, ZNF665, UBR7, FANCI, SERINC5, COL9A3, RBBP4, ERBB3, GATM, FILIP1L, CCR2, QKI, TMCC1, CYC1, ERC1, PAFAH1B3, SRC, EIF6, HNRNPF, CARHSP1, ZNF551, ANP32B, ISOC1, COL8A1, DCAF7

Link: https://ncbi.nlm.nih.gov/gene/675
